# Eplerenone_NCI-H2030

Organism: Homo sapiens
Source: Harmonizome dataset Tahoe Therapeutics Tahoe 100M Perturbation Atlas
Set type: drug perturbation
Association: gene-drug perturbation associations by differential expression of gene following drug perturbation
Measurement: gene expression by RNA-seq

Eplerenone perturbation in NCI-H2030 cell line (Tahoe Therapeutics)

Increased expression (100):
POTEF, PABPC1, ERO1A, FTH1, EEF2, ACTG1, RPS4Y1, P4HB, CALR, TPM3, DENND4A, COPA, ZFAND3, PLOD2, HSP90AA1, PDIA6, CRIM1, IGF2, APP, KTN1, BRD2, STAT3, ITGB1, WAC, B2M,
WDR43, HNRNPA1, ANKRD11, HSP90AB1, NPM1, USP36, EEF1A1, ARIH1, AKAP12, MSN, MYH9, RPS12, HSPA9, GLG1, PSMD14, MYOF, EIF1, SERPINE2, IGFBP3, TFG, ZNF207, GPRC5A, MACF1, BNIP3L, HLA-B,
UBC, SLC2A3, MAP1LC3B, TBC1D8, DOCK5, FAM168A, TRA2A, SAMD4A, NFAT5, UBASH3B, MTMR3, UBAP2L, CMIP, RAB1A, BIRC6, AKAP13, NDRG1, PPP1R15A, POLR2A, TPD52, FGB, BCLAF1, KMT2E, PITPNC1, PUM1,
JAK1, DYRK1A, RBM25, LPP, UGCG, UBR5, HLA-A, CCNL1, DNAJC5, MLLT10, IST1, KLC1, RBPJ, NR4A2, LOC102724023, FMNL2, SFTPA2, PCBP2, TRIO, SPAG9, DSCAM, APLP2, EIF4A1, PABPN1, SMOC1

Decreased expression (100):
MT2A TMSB10 TM4SF1 GRAMD1B BICC1 PDE4D WWOX CXCL8 TXNRD1 FTL RPS21 RPL18 NNMT SIPA1L1 COXFA4L3 RPS19 ROBO2 TOP2A FOXP1 TBC1D5 GAPDH IMMP2L SERF2 YWHAZ NCOA7
RPS27A PM20D1 RPS24 KCNQ5 TUBA1B EPGN NQO1 RPS23 S100A11 FGG RPL23 GLIS3 TPT1 IER3 CYP24A1 PRKD1 QTMAN ECT2 FUT8 ATM PRKN RPL9 COA1 RPL30 AHR
BAZ2B DARS1 HNRNPH1 RNF217 RPL36A CCSER1 GPC6 NEGR1 TUBB NAV3 ZNF804A MGAT5 ROMO1 BUB1 PCED1B RPL8 RSPRY1 SEMA3A HYCC2 SHTN1 FHIT JMJD1C UQCRB NSUN6 NABP1
RNGTT CENPF P3H2 TFPI SEMA3C EIF4G3 RPS29 RPLP2 GSTP1 ANLN ID1 TBC1D19 RPL36AL ARL6IP1 LRMDA DNAJC1 WDR70 ITFG1 NFIA TNFAIP8 ITGA2 RPS3 RFWD3 SCAPER FRYL
